Organism: Homo sapiens
Source: Harmonizome dataset Carcinogenome Chemical Perturbation Carcinogenicity Signatures
Set type: small molecule perturbation
Association: gene-small molecule perturbation associations by differential expression of gene following small molecule perturbation
Measurement: gene expression by L1000 assay

Increased expression (123):
- COMP (cartilage oligomeric matrix protein)
- FKBP14 (FKBP prolyl isomerase 14)
- LYRM1 (LYR motif containing 1)
- BZW2 (basic leucine zipper and W2 domains 2)
- GET1 (guided entry of tail-anchored proteins factor 1)
- TBPL1 (TATA-box binding protein like 1)
- COL11A1 (collagen type XI alpha 1 chain)
- TAF11 (TATA-box binding protein associated factor 11)
- ZNF586 (zinc finger protein 586)
- ISOC1 (isochorismatase domain containing 1)
- TDP2 (tyrosyl-DNA phosphodiesterase 2)
- CCNH (cyclin H)
- BTK (Bruton tyrosine kinase)
- LIPT1 (lipoyltransferase 1)
- TFDP3 (transcription factor Dp family member 3)
- POLE2 (DNA polymerase epsilon 2, accessory subunit)
- ZNF669 (zinc finger protein 669)
- THUMPD2 (THUMP domain 2 tRNA and snRNA guanosine methyltransferase)
- HSD17B11 (hydroxysteroid 17-beta dehydrogenase 11)
- EPCIP (exosomal polycystin 1 interacting protein)
- SETD6 (SET domain containing 6, protein lysine methyltransferase)
- SMNDC1 (survival motor neuron domain containing 1)
- RHOBTB1 (Rho related BTB domain containing 1)
- FBXL2 (F-box and leucine rich repeat protein 2)
- KLHL29 (kelch like family member 29)
- ACTR8 (actin related protein 8)
- GOLT1B (golgi transport 1B)
- LYRM9 (LYR motif containing 9)
- AP3M2 (adaptor related protein complex 3 subunit mu 2)
- BET1 (Bet1 golgi vesicular membrane trafficking protein)
- PAK1IP1 (PAK1 interacting protein 1)
- TRAPPC13 (trafficking protein particle complex subunit 13)
- BNIP2 (BCL2 interacting protein 2)
- TXNDC9 (thioredoxin domain containing 9)
- CACNB4 (calcium voltage-gated channel auxiliary subunit beta 4)
- METTL2A (methyltransferase 2A, tRNA N3-cytidine)
- CGRRF1 (cell growth regulator with ring finger domain 1)
- MYNN (myoneurin)
- AKAP5 (A-kinase anchoring protein 5)
- FLCN (folliculin)
- DNAJB9 (DnaJ heat shock protein family (Hsp40) member B9)
- GTPBP8 (GTP binding protein 8)
- TRIM13 (tripartite motif containing 13)
- MMADHC (metabolism of cobalamin associated D)
- GPN1 (GPN-loop GTPase 1)
- MRPL44 (mitochondrial ribosomal protein L44)
- ZKSCAN7 (zinc finger with KRAB and SCAN domains 7)
- ARMCX1 (armadillo repeat containing X-linked 1)
- USP9Y (ubiquitin specific peptidase 9 Y-linked)
- TSPAN6 (tetraspanin 6)
- GPER1 (G protein-coupled estrogen receptor 1)
- NUDT19 (nudix hydrolase 19)
- TENM4 (teneurin transmembrane protein 4)
- ZBED8 (zinc finger BED-type containing 8)
- NUDT11 (nudix hydrolase 11)
- ZNF280B (zinc finger protein 280B)
- PHYHIP (phytanoyl-CoA 2-hydroxylase interacting protein)
- TEC (tec protein tyrosine kinase)
- CCDC30 (coiled-coil domain containing 30)
- ZNF197 (zinc finger protein 197)
- IMPACT (impact RWD domain protein)
- TIMM8A (translocase of inner mitochondrial membrane 8A)
- GLRA2 (glycine receptor alpha 2)
- MATN3 (matrilin 3)
- NFKBIE (NFKB inhibitor epsilon)
- DYNC2LI1 (dynein cytoplasmic 2 light intermediate chain 1)
- LAMTOR3 (late endosomal/lysosomal adaptor, MAPK and MTOR activator 3)
- ASDURF (ASNSD1 upstream open reading frame)
- RIT2 (Ras like without CAAX 2)
- SEC22A (SEC22 homolog A, vesicle trafficking protein)
- HOXA10 (homeobox A10)
- MCFD2 (multiple coagulation factor deficiency 2, ER cargo receptor complex subunit)
- PUS7L (pseudouridine synthase 7 like)
- FBXO3 (F-box protein 3)
- MFF (mitochondrial fission factor)
- SFRP4 (secreted frizzled related protein 4)
- NLGN4Y (neuroligin 4 Y-linked)
- STAU2 (staufen double-stranded RNA binding protein 2)
- GABRB2 (gamma-aminobutyric acid type A receptor subunit beta2)
- SMG1 (SMG1 nonsense mediated mRNA decay associated PI3K related kinase)
- MAD2L1 (mitotic arrest deficient 2 like 1)
- RIPPLY2-CYB5R4 (RIPPLY2-CYB5R4 readthrough)
- TEAD1 (TEA domain transcription factor 1)
- CADM1 (cell adhesion molecule 1)
- CETN3 (centrin 3)
- SIDT1 (SID1 transmembrane family member 1)
- ZNF329 (zinc finger protein 329)
- MRPS18C (mitochondrial ribosomal protein S18C)
- RBM15B (RNA binding motif protein 15B)
- SLC4A1AP (solute carrier family 4 member 1 adaptor protein)
- EIF1AY (eukaryotic translation initiation factor 1A Y-linked)
- WDR7 (WD repeat domain 7)
- TBL1Y (transducin beta like 1 Y-linked)
- ZNF135 (zinc finger protein 135)
- SOX5 (SRY-box transcription factor 5)
- FAM124B (family with sequence similarity 124 member B)
- RNF111 (ring finger protein 111)
- ENC1 (ectodermal-neural cortex 1)
- NELL1 (neural EGFL like 1)
- DCK (deoxycytidine kinase)
- TRMT61B (tRNA methyltransferase 61B)
- UGP2 (UDP-glucose pyrophosphorylase 2)
- H1-4 (H1.4 linker histone, cluster member)
- ADGRB3 (adhesion G protein-coupled receptor B3)
- ABI3BP (ABI family member 3 binding protein)
- SPIN2B (spindlin family member 2B)
- DUSP11 (dual specificity phosphatase 11)
- KDM5D (lysine demethylase 5D)
- HDAC2 (histone deacetylase 2)
- DCAF4 (DDB1 and CUL4 associated factor 4)
- BCL2A1 (BCL2 related protein A1)
- SLC5A6 (solute carrier family 5 member 6)
- CLCN5 (Cl-/H+ antiporter 5)
- KCNC3 (potassium voltage-gated channel subfamily C member 3)
- CNTNAP1 (contactin associated protein 1)
- PCDHGA8 (protocadherin gamma subfamily A, 8)
- DDX3Y (DEAD-box helicase 3 Y-linked)
- RBM48 (RNA binding motif protein 48)
- ITGAE (integrin subunit alpha E)
- AP3S1 (adaptor related protein complex 3 subunit sigma 1)
- ZNF529 (zinc finger protein 529)
- EID1 (EP300 interacting inhibitor of differentiation 1)
- EDA2R (ectodysplasin A2 receptor)

Decreased expression (108):
- KRT14 (keratin 14)
- HMG20B (high mobility group 20B)
- TUBA4A (tubulin alpha 4a)
- RNF167 (ring finger protein 167)
- CHMP4B (charged multivesicular body protein 4B)
- STXBP2 (syntaxin binding protein 2)
- ETFB (electron transfer flavoprotein subunit beta)
- KIF14 (kinesin family member 14)
- DDIT4 (DNA damage inducible transcript 4)
- PLOD3 (procollagen-lysine,2-oxoglutarate 5-dioxygenase 3)
- MSN (moesin)
- MVP (major vault protein)
- POLR2I (RNA polymerase II subunit I)
- NUDC (nuclear distribution C, dynein complex regulator)
- PUF60 (poly(U) binding splicing factor 60)
- SMARCD2 (SWI/SNF related BAF chromatin remodeling complex subunit D2)
- TWF2 (twinfilin actin binding protein 2)
- GFUS (GDP-L-fucose synthase)
- BAD (BCL2 associated agonist of cell death)
- HSD17B10 (hydroxysteroid 17-beta dehydrogenase 10)
- ECH1 (enoyl-CoA hydratase 1)
- PFN1 (profilin 1)
- ARFIP2 (ARF interacting protein 2)
- CASP3 (caspase 3)
- VAT1 (vesicle amine transport 1)
- TNIP1 (TNFAIP3 interacting protein 1)
- MT2A (metallothionein 2A)
- PLK1 (polo like kinase 1)
- FAH (fumarylacetoacetate hydrolase)
- CBR3 (carbonyl reductase 3)
- MT1X (metallothionein 1X)
- SLC7A5 (solute carrier family 7 member 5)
- RPS6KB2 (ribosomal protein S6 kinase B2)
- ADGRE5 (adhesion G protein-coupled receptor E5)
- DDB2 (damage specific DNA binding protein 2)
- PSMD2 (proteasome 26S subunit ubiquitin receptor, non-ATPase 2)
- HSPB1 (heat shock protein family B (small) member 1)
- NFKBIA (NFKB inhibitor alpha)
- KIF2C (kinesin family member 2C)
- GNAI2 (G protein subunit alpha i2)
- PAFAH1B3 (platelet activating factor acetylhydrolase 1b catalytic subunit 3)
- FAM50A (family with sequence similarity 50 member A)
- RPL8 (ribosomal protein L8)
- FABP5 (fatty acid binding protein 5)
- ANXA2 (annexin A2)
- UQCRC1 (ubiquinol-cytochrome c reductase core protein 1)
- ILK (integrin linked kinase)
- GRN (granulin precursor)
- STUB1 (STIP1 homology and U-box containing protein 1)
- TIMP1 (TIMP metallopeptidase inhibitor 1)
- RPS5 (ribosomal protein S5)
- LOC112694756 (uncharaterized LOC112694756)
- NPLOC4 (NPL4 homolog, ubiquitin recognition factor)
- ARL6IP4 (ARF like GTPase 6 interacting protein 4)
- LOC114841035 (uncharacterized LOC114841035)
- TKT (transketolase)
- FLNA (filamin A)
- ACTN4 (actinin alpha 4)
- COG4 (component of oligomeric golgi complex 4)
- AP2M1 (adaptor related protein complex 2 subunit mu 1)
- BRMS1L (BRMS1 like transcriptional repressor)
- TAC4 (tachykinin precursor 4)
- TM9SF3 (transmembrane 9 superfamily member 3)
- NDUFV1 (NADH:ubiquinone oxidoreductase core subunit V1)
- INTS3 (integrator complex subunit 3)
- SMC1A (structural maintenance of chromosomes 1A)
- TUFM (Tu translation elongation factor, mitochondrial)
- GPS1 (G protein pathway suppressor 1)
- FPGS (folylpolyglutamate synthase)
- MRPL12 (mitochondrial ribosomal protein L12)
- BSG (basigin (Ok blood group))
- BLCAP (BLCAP apoptosis inducing factor)
- TECR (trans-2,3-enoyl-CoA reductase)
- CDIPT (CDP-diacylglycerol--inositol 3-phosphatidyltransferase)
- OXA1L (OXA1L mitochondrial inner membrane insertase)
- RPL18A (ribosomal protein L18a)
- RPL18 (ribosomal protein L18)
- CEBPA (CCAAT enhancer binding protein alpha)
- PLCB3 (phospholipase C beta 3)
- B4GAT1 (beta-1,4-glucuronyltransferase 1)
- CAPNS1 (calpain small subunit 1)
- PINK1 (PTEN induced kinase 1)
- ATP13A1 (ATPase 13A1)
- CCDC86 (coiled-coil domain containing 86)
- EHBP1L1 (EH domain binding protein 1 like 1)
- POLD4 (DNA polymerase delta 4, accessory subunit)
- BCAP31 (B cell receptor associated protein 31)
- SF3B2 (splicing factor 3b subunit 2)
- PABPC1 (poly(A) binding protein cytoplasmic 1)
- STIP1 (stress induced phosphoprotein 1)
- GSTP1 (glutathione S-transferase pi 1)
- RBM42 (RNA binding motif protein 42)
- CSF1R (colony stimulating factor 1 receptor)
- MRPS2 (mitochondrial ribosomal protein S2)
- P4HB (prolyl 4-hydroxylase subunit beta)
- UBA1 (ubiquitin like modifier activating enzyme 1)
- COX8A (cytochrome c oxidase subunit 8A)
- VPS51 (VPS51 subunit of GARP complex)
- GAA (alpha glucosidase)
- ATP6AP1 (ATPase H+ transporting accessory protein 1)
- DDB1 (damage specific DNA binding protein 1)
- BCKDK (branched chain keto acid dehydrogenase kinase)
- DNM2 (dynamin 2)
- PGAM4 (phosphoglycerate mutase family member 4)
- BORCS6 (BLOC-1 related complex subunit 6)
- SIRT7 (sirtuin 7)
- PPP2R1A (protein phosphatase 2 scaffold subunit Aalpha)
- USF2 (upstream transcription factor 2, c-fos interacting)

Gene set: CRCGN016_MCF10A.TP53.M_24H:O22
tolazamide 100.97 um perturbation at 24 h in MCF10A.TP53.M (Carcinogenome)
